Organism: Homo sapiens
Source: Harmonizome dataset CMAP Signatures of Differentially Expressed Genes for Small Molecules
Set type: small molecule perturbation
Association: gene-small molecule associations by differential expression of gene following small molecule perturbation
Measurement: gene expression by microarray

Increased expression (100):
ALDH3B2, ALDOB, APBA1, ARHGAP26, ARSA, ARTN, BRWD1, CAMK4, CCDC134, CHAT, CILK1, CLN8, CNPY4, DCT, DLGAP4, DNAAF1, DNAJC4, DOCK5, DOK4, DYNC1LI2, EBI3, EDRF1, EFHC2, EYA3, FLOT1,
FLVCR2, GMPR, GPR21, GUSBP3, H1-6, H3C6, HUS1, ICAM5, IFIT1, IFITM1, IRF9, JUND, KIF1A, KIR2DL3, KISS1, KLK3, LIFR, MAGEA5P, MAP2K5, MAP2K7, MAP3K1, MATN1, MEG3, MLANA, MX1,
MX2, NF1, NOS2, NR6A1, OAS1, OAS2, OMG, OSGIN2, PBX2, PCDHB3, PDE4C, PDE7B, PIP5K1A, PMS2P3, PON1, PPP2R2B, PRUNE2, PSG4, PTPRN2, RAB30, RAB40A, RELB, RGCC, RNFT1, RSAD2,
SAMD9, SASH3, SCN11A, SEMA6D, SLC16A5, SLC35D1, SLC5A2, SNTB1, SPSB3, STMN3, SZT2, TAPT1, TBCD, TFCP2L1, TLN2, TMEFF1, TP53I11, TYMP, UBR2, VPS45, VPS50, ZBTB7A, ZFP36L2, ZMIZ2, ZNF362

Decreased expression (98):
- VN1R1 (vomeronasal 1 receptor 1)
- FBXO31 (F-box protein 31)
- H4C5 (H4 clustered histone 5)
- TNFRSF8 (TNF receptor superfamily member 8)
- MGAT5 (alpha-1,6-mannosylglycoprotein 6-beta-N-acetylglucosaminyltransferase)
- BNC1 (basonuclin zinc finger protein 1)
- CCNO (cyclin O)
- C1orf159 (chromosome 1 open reading frame 159)
- THRAP3 (thyroid hormone receptor associated protein 3)
- CSF1R (colony stimulating factor 1 receptor)
- BCL2A1 (BCL2 related protein A1)
- WDR25 (WD repeat domain 25)
- ZNF32 (zinc finger protein 32)
- PHC1 (polyhomeotic homolog 1)
- TIAM2 (TIAM Rac1 associated GEF 2)
- OGDHL (oxoglutarate dehydrogenase L)
- MINDY3 (MINDY lysine 48 deubiquitinase 3)
- SLC3A1 (solute carrier family 3 member 1)
- WDR62 (WD repeat domain 62)
- SLC5A5 (solute carrier family 5 member 5)
- NEUROD4 (neuronal differentiation 4)
- SOSTDC1 (sclerostin domain containing 1)
- CIDEB (cell death inducing DFFA like effector b)
- IRF2BP1 (interferon regulatory factor 2 binding protein 1)
- MDM4 (MDM4 regulator of p53)
- ZNF639 (zinc finger protein 639)
- SEMA4A (semaphorin 4A)
- H4C4 (H4 clustered histone 4)
- ZNF222 (zinc finger protein 222)
- PLSCR2 (phospholipid scramblase 2)
- SMO (smoothened, frizzled class receptor)
- ZNF510 (zinc finger protein 510)
- NCALD (neurocalcin delta)
- OR12D2 (olfactory receptor family 12 subfamily D member 2)
- HOXC5 (homeobox C5)
- HOXB2 (homeobox B2)
- TLR2 (toll like receptor 2)
- APOC1 (apolipoprotein C1)
- ZNF667 (zinc finger protein 667)
- POU3F2 (POU class 3 homeobox 2)
- CEBPA (CCAAT enhancer binding protein alpha)
- WNT16 (Wnt family member 16)
- MUC7 (mucin 7, secreted)
- BRAF (B-Raf proto-oncogene, serine/threonine kinase)
- RAC3 (Rac family small GTPase 3)
- INPP5J (inositol polyphosphate-5-phosphatase J)
- ZNF280B (zinc finger protein 280B)
- RSPH14 (radial spoke head 14 homolog)
- DHRS9 (dehydrogenase/reductase 9)
- ANKH (ANKH inorganic pyrophosphate transport regulator)
- NALF1 (NALCN channel auxiliary factor 1)
- DDX6 (DEAD-box helicase 6)
- MTA2 (metastasis associated 1 family member 2)
- SLC34A2 (solute carrier family 34 member 2)
- HROB (homologous recombination factor with OB-fold)
- CCDC186 (coiled-coil domain containing 186)
- ALPK1 (alpha kinase 1)
- NSUN6 (NOP2/Sun RNA methyltransferase 6)
- SLC43A1 (solute carrier family 43 member 1)
- NUDT11 (nudix hydrolase 11)
- FBXW4P1 (F-box and WD repeat domain containing 4 pseudogene 1)
- SELL (selectin L)
- ALOX12P2 (arachidonate 12-lipoxygenase pseudogene 2)
- FMOD (fibromodulin)
- PRKG2 (protein kinase cGMP-dependent 2)
- IQSEC2 (IQ motif and Sec7 domain ArfGEF 2)
- DEPDC5 (DEP domain containing 5, GATOR1 subcomplex subunit)
- ZBTB39 (zinc finger and BTB domain containing 39)
- ZNF428 (zinc finger protein 428)
- DNAH17 (dynein axonemal heavy chain 17)
- PHEX (phosphate regulating endopeptidase X-linked)
- ARMCX2 (armadillo repeat containing X-linked 2)
- VSIG10 (V-set and immunoglobulin domain containing 10)
- C9orf40 (chromosome 9 open reading frame 40)
- IFT70A (intraflagellar transport 70A)
- CD82 (CD82 molecule)
- GIT1 (GIT ArfGAP 1)
- BMPR1B (bone morphogenetic protein receptor type 1B)
- SLC16A10 (solute carrier family 16 member 10)
- GAS2 (growth arrest specific 2)
- ZNF573 (zinc finger protein 573)
- PADI1 (peptidyl arginine deiminase 1)
- ZNF280D (zinc finger protein 280D)
- TRAPPC14 (trafficking protein particle complex subunit 14)
- AFF4 (ALF transcription elongation factor 4)
- ADAP2 (ArfGAP with dual PH domains 2)
- H4C3 (H4 clustered histone 3)
- PARD6A (par-6 family cell polarity regulator alpha)
- PITX2 (paired like homeodomain 2)
- DPY19L1P1 (DPY19L1 pseudogene 1)
- KRT4 (keratin 4)
- APH1B (aph-1B gamma-secretase subunit)
- OLFML2B (olfactomedin like 2B)
- STAG3 (STAG3 cohesin complex component)
- CENPO (centromere protein O)
- USB1 (U6 snRNA biogenesis phosphodiesterase 1)
- DPF3 (double PHD fingers 3)
- AOC2 (amine oxidase copper containing 2)

Gene set: haloperidol-4468
